BRD-K95655893_VEGF Receptor 3 Kinase Inhibitor, MAZ51_A549_24.0_h_10.0_um
Homo sapiens, Harmonizome dataset LINCS L1000 CMAP Signatures of Differentially Expressed Genes for Small Molecules

Set type: small molecule perturbation
Association: gene-small molecule associations by differential expression of gene following small molecule perturbation
Measurement: gene expression by L1000 assay

Increased expression (61):
DHDDS, POLR2I, APOD, KDM5A, MAOA, MAP1B, LPL, H2BC12, ETS1, MT1E, SPINK1, MAFF, LTF, SERPINE1, H3C10, GSN, DHRS2, PLA2G2A, ADH1B, CDKN1A, JUN, F3, GRB10, CRISP3, ANXA3,
HBEGF, TIPARP, NTRK2, 1060P11.3, G0S2, ITGA6, H2BC12L, RND3, COCH, CAVIN1, H2AC6, EPHA2, H2BC9, BLNK, DCLK1, TRA2A, PPL, FOSL1, CHRDL1, PSMB8, ERAP2, LAMB3, CD44, STAB1, ATP1A2,
GPM6B, OLFM4, H2BC5, SEC62, H1-2, SFN, BEX1, RAP2A, IGHM, EGFR, FABP4

Decreased expression (77):
- PTGS2 (prostaglandin-endoperoxide synthase 2)
- PDE4B (phosphodiesterase 4B)
- RRM2 (ribonucleotide reductase regulatory subunit M2)
- FGFR3 (fibroblast growth factor receptor 3)
- DERA (deoxyribose-phosphate aldolase)
- CDC45 (cell division cycle 45)
- TMPO (thymopoietin)
- GULP1 (GULP PTB domain containing engulfment adaptor 1)
- PCLAF (PCNA clamp associated factor)
- BAMBI (BMP and activin membrane bound inhibitor)
- TCIM (transcriptional and immune response regulator)
- DTL (denticleless E3 ubiquitin protein ligase adapter)
- PGM1 (phosphoglucomutase 1)
- RAD51AP1 (RAD51 associated protein 1)
- TOPBP1 (DNA topoisomerase II binding protein 1)
- DCK (deoxycytidine kinase)
- ATAD2 (ATPase family AAA domain containing 2)
- GSTA1 (glutathione S-transferase alpha 1)
- FANCI (FA complementation group I)
- VCAN (versican)
- SNX10 (sorting nexin 10)
- HSPA1A (heat shock protein family A (Hsp70) member 1A)
- TNFAIP6 (TNF alpha induced protein 6)
- CRIP1 (cysteine rich protein 1)
- CMAHP (cytidine monophospho-N-acetylneuraminic acid hydroxylase, pseudogene)
- MSH6 (mutS homolog 6)
- ASRGL1 (asparaginase and isoaspartyl peptidase 1)
- TP53 (tumor protein p53)
- TNFSF10 (TNF superfamily member 10)
- IDH2 (isocitrate dehydrogenase (NADP(+)) 2)
- H4C3 (H4 clustered histone 3)
- MELK (maternal embryonic leucine zipper kinase)
- PROM1 (prominin 1)
- PGK1 (phosphoglycerate kinase 1)
- WFDC2 (WAP four-disulfide core domain 2)
- GINS1 (GINS complex subunit 1)
- SNAP25 (synaptosome associated protein 25)
- SPAG4 (sperm associated antigen 4)
- CDK1 (cyclin dependent kinase 1)
- GCH1 (GTP cyclohydrolase 1)
- AHR (aryl hydrocarbon receptor)
- POLE2 (DNA polymerase epsilon 2, accessory subunit)
- NREP (neuronal regeneration related protein)
- MTERF3 (mitochondrial transcription termination factor 3)
- MAD2L1 (mitotic arrest deficient 2 like 1)
- RFC3 (replication factor C subunit 3)
- OAT (ornithine aminotransferase)
- RAB15 (RAB15, member RAS oncogene family)
- KIF11 (kinesin family member 11)
- HADH (hydroxyacyl-CoA dehydrogenase)
- GGH (gamma-glutamyl hydrolase)
- FGG (fibrinogen gamma chain)
- HAT1 (histone acetyltransferase 1)
- ADD3 (adducin 3)
- ZWINT (ZW10 interacting kinetochore protein)
- BGN (biglycan)
- SULF1 (sulfatase 1)
- MDK (midkine)
- CENPU (centromere protein U)
- KCNJ16 (potassium inwardly rectifying channel subfamily J member 16)
- TOP2A (DNA topoisomerase II alpha)
- MCM4 (minichromosome maintenance complex component 4)
- EAPP (E2F associated phosphoprotein)
- CDCA4 (cell division cycle associated 4)
- CDC25A (cell division cycle 25A)
- RAD54B (RAD54 homolog B)
- TNFRSF11B (TNF receptor superfamily member 11b)
- SLC16A4 (solute carrier family 16 member 4)
- IMPA2 (inositol monophosphatase 2)
- MARCKSL1 (MARCKS like 1)
- ST3GAL6 (ST3 beta-galactoside alpha-2,3-sialyltransferase 6)
- NUSAP1 (nucleolar and spindle associated protein 1)
- MYH10 (myosin heavy chain 10)
- GAS1 (growth arrest specific 1)
- UBE2C (ubiquitin conjugating enzyme E2 C)
- ENO1 (enolase 1)
- KRT19 (keratin 19)
